Organism: Homo sapiens
Source: Enrichr library LINCS L1000 Chem Pert
Set type: genes differentially expressed after treatment with a drug or compound
Resource: https://clue.io/

Up-regulated or higher (72):
APOE, ARID4B, BLTP2, CA3, CALU, CARD8, CASC3, CCDC177, CCHCR1, CHRNA2, CNOT1, CNPPD1, COL4A3, DDB2, DDX31, DGCR6L, DNM1L, DTX2, DYRK2, EIF3B, EMG1, ENTPD4, EPRS1, ESR1, ETV2,
FOXC2, FPGS, GAPDH, GDF10, GNL3L, GPHN, GULP1, HACL2, HECTD4, HSPA1L, IFNGR1, IFNW1, IL16, IL21R, IL6ST, INF2, ITPR1, ITPR2, LHX1, LIG3, LMO4, LOC220594, MAPRE3, MEIS3P1, MT1G,
MTMR7, NBR1, NFIB, NOP14-AS1, NOX4, NPAS2, NR1H2, NSUN5P1, OGT, OLFML2B, PPFIBP2, PPP2R5D, PRX, RASA1, RASGRF1, SND1-IT1, STAT3, STOML2, TAF6, UBR7, VAMP2, ZSCAN32

Down-regulated or lower (125):
AAK1, ABCC6, ACOT13, ACTB, ADAM5, ADCY1, ADGRB3, AGL, ALAD, AMH, ANKHD1, ANKLE2, ANXA5, AP3S2, APEH, APMAP, ARHGAP26, ARMC8, ARMH3, ARSB, ASB1, ATP5MJ, ATP5PB, ATP6V1D, ATP9A,
AURKA, B4GALT3, BABAM2, BAD, BCKDK, BMP1, BTBD7, C2CD2, CALML5, CALR, CAPRIN1, CASP3, CD33, CD47, CD7, CD86, CD8B, CDC14B, CDC27, CDK2, CDKL5, CENPA, CES3, CHI3L1, CHKA,
CIAO3, CLDN7, CLDN9, CNPY2, CNTLN, COL5A1, CRB1, CREBZF, CRYBB1, CYP2D6, DAXX, DBN1, DCAKD, DEGS1, DNAJC9, DUSP3, EED, EIF1B, EIF3M, EPHA3, EPS8L2, ESRRA, FERMT2, FGA, FGFR2,
FIRRM, FLJ42627, FMO2, FOLH1, FRAT1, FRAT2, FUBP1, GABRG2, GATA1, GATA3, GDF2, GFI1B, GJB5, GK, GNAS, GPATCH3, GPR25, GPX7, GRK3, GUCY1A2, H2AC8, H2AZ2, HLA-DRA, HROB, IL1B,
IPO7, JMJD6, KIFBP, LAGE3, LRP10, LSR, MYL9, NGRN, NMT1, NPRL2, PARP2, PLEKHH3, POU2F1, PROS1, PSME2, RPN1, SATB1, SNCA, STAT5B, TFDP1, THAP11, TMEM230, TRAPPC3, VIPAS39, ZC2HC1C

Gene set: CPC014 A549 24H-rf 01079-10.0
